Organism: Homo sapiens
Source: Harmonizome dataset LINCS L1000 CMAP Signatures of Differentially Expressed Genes for Small Molecules
Set type: small molecule perturbation
Association: gene-small molecule associations by differential expression of gene following small molecule perturbation
Measurement: gene expression by L1000 assay

Increased expression (60):
ATF3, ADCY9, ANKRD10, TIMP3, MXRA5, H1-2, IGKV4-1, 1060P11.3, ADIRF, AKAP8, ZNF331, CFI, ZBED2, ZMAT3, HLA-E, IGKC, ZCCHC24, TWIST1, CES1, IGFBP7, MAFB, IDO1, CDK5R1, SERPINE1, ICAM1,
CXCL12, HLA-DQA1, SCPEP1, ZNF91, AQP1, EGR1, SERPING1, IGKV1-5, SYBU, ADH1B, HLA-DPA1, GADD45B, IFITM1, CDC50B, MINDY1, GPNMB, CXCL9, IGHM, IGKV3-20, GLUL, CADM1, ST6GALNAC2, SCD5, CD9, SELENOP,
ADAMTS1, GBP1, BHLHE40, EFEMP1, IGL, CHI3L1, SERPINF1, CXCL13, SLC12A8, FAM30A

Decreased expression (35):
- AKR1B10 (aldo-keto reductase family 1 member B10)
- AMIGO2 (adhesion molecule with Ig like domain 2)
- ATF5 (activating transcription factor 5)
- BMI1 (BMI1 proto-oncogene, polycomb ring finger)
- CEACAM6 (CEA cell adhesion molecule 6)
- CXCL5 (C-X-C motif chemokine ligand 5)
- DKK1 (dickkopf Wnt signaling pathway inhibitor 1)
- DNAJA1 (DnaJ heat shock protein family (Hsp40) member A1)
- DYNLT1 (dynein light chain Tctex-type 1)
- FABP7 (fatty acid binding protein 7)
- GLOD4 (glyoxalase domain containing 4)
- GLRX (glutaredoxin)
- GTF2A2 (general transcription factor IIA subunit 2)
- HSPA1A (heat shock protein family A (Hsp70) member 1A)
- ID2 (inhibitor of DNA binding 2)
- IGFBP4 (insulin like growth factor binding protein 4)
- KRT19 (keratin 19)
- LMO2 (LIM domain only 2)
- NUP88 (nucleoporin 88)
- NUSAP1 (nucleolar and spindle associated protein 1)
- PFKP (phosphofructokinase, platelet)
- PLIN2 (perilipin 2)
- POLE2 (DNA polymerase epsilon 2, accessory subunit)
- PSIP1 (PC4 and SRSF1 interacting protein 1)
- PWP1 (PWP1 homolog, endonuclein)
- S100A7 (S100 calcium binding protein A7)
- S100P (S100 calcium binding protein P)
- SLC47A1 (solute carrier family 47 member 1)
- SQSTM1 (sequestosome 1)
- TBL1X (transducin beta like 1 X-linked)
- TMEM47 (transmembrane protein 47)
- TSPYL5 (TSPY like 5)
- UCHL1 (ubiquitin C-terminal hydrolase L1)
- WASHC4 (WASH complex subunit 4)
- XPO1 (exportin 1)

Set: BRD-K53417444_OTSSP167_A549_24_h_0.04_um
